Organism: Homo sapiens
Source: Harmonizome dataset NIBR DRUG-seq U2OS MoA Box Gene Expression Profiles
Set type: drug perturbation
Association: gene-drug perturbation associations by differential expression of gene following drug perturbation
Measurement: gene expression by RNA-seq

Increased expression (3):
MYL6 GLS2 RPS3A

Decreased expression (45):
MZT2B HMGA1 SNRPB DTYMK MZT2A C19orf33 RPL37A COX8A DUSP28 GUK1 FES RPS15 AP2S1 CALR TNNI3 VPS28 RPL18 CENPM LY6E PQBP1 COMMD4 TSPO NHP2 TRAP1 CENPX
MYL9 TMEM109 EIF6 RPS27 ATP5F1D MFAP2 MLF2 NDUFA3 RPS19 PRPF31 TUFM TOMM40 PIGT MAP7D1 SEC61A1 ZNF593 UBE2C POLR2J EIF5AL1 GPX4

Gene set: CB-87-GT98_0.1uM
Dose=0.1uM, Necrosulfonamide, Covalent Necroptosis Inhibitors;Reduces sulfur mustard intoxication targeting GSDMD, MLKL (Novartis, 1566236)
Link: https://pubchem.ncbi.nlm.nih.gov/compound/1566236
